Organism: Homo sapiens
Source: Enrichr library LINCS L1000 Chem Pert Consensus Sigs
Set type: genes differentially expressed after treatment with a drug or compound
Resource: https://maayanlab.cloud/sigcom-lincs/#/Download

Up-regulated or higher (246):
SYNGR2, CKB, PRKCB, SUPV3L1, LAPTM4B, GOLGA8A, LYN, XPO7, RUNX3, GAS1, WDTC1, KIF5C, CHN2, WWOX, SPARCL1, TSPYL5, IL1R1, CCL2, HMGN3, USP48, TFAP2C, ASRGL1, RUBCN, SF3B5, COL6A2,
MGP, IGFBP2, FABP4, ADGRG6, ALDH3A1, FSTL1, NDRG2, KRT23, CXCL1, APOD, TBC1D31, SLC38A1, TSPAN6, MOB1A, IFITM1, SLC46A3, EIF1AY, PLK1, UCP2, KRT1, HEBP2, HACD1, CRABP2, SUSD6, GAL,
IFITM2, KRT6A, ITM2A, FANCI, CREM, MAP7, MACROD1, RPIA, LY6D, RHCG, LYPD3, MAP2K6, COL6A1, NAT1, SELENOP, DEPTOR, CA12, CCNE2, KRT17, TENT5C, PDCD4, PEG3, RNF167, PRPF19, LTF,
FGFR3, HMGB1, SSBP2, NUSAP1, ZBTB16, PDK3, AREG, NID1, COL15A1, FKBP10, MMD, NASP, CEBPD, DKK4, IFI16, PI3, CLEC3B, PON2, TMT1A, COL21A1, CCNF, GPM6B, PLSCR1, FCGBP, CLCA2,
TCFL5, SVIL, KLK6, POLG2, HMGN5, PRUNE1, CYCS, GALC, ACAT2, KRT13, ZSCAN18, BEX3, CORO1A, TOP2A, NTRK2, KRT6B, TGFBR3, GRAMD1B, TRIM29, AQP3, CXCL12, DNMT3B, CALML3, TNFAIP3, GREB1,
CCDC86, CYFIP2, MCAM, PRR7, CNOT7, SFRP1, GTSE1, HEATR1, HMGB2, PIK3C2B, MBP, SLC24A3, ACKR1, TRIP13, PRC1, PBK, MYO5C, COBL, ADD3, PDGFD, RASSF2, MAOB, SLC5A6, IL6R, PBXIP1,
SERPINB3, IGFBP4, ANP32E, CTSC, AK4, GOLGA8H, RAB33A, NES, PROM1, BASP1, PRPF4, CXCL2, ERMP1, THAP11, CD99, KRT14, CRIP1, PDE1A, AGT, CNOT4, RAB38, RGS5, PRTN3, MAF, PBX1,
S100A7, COPS7A, STK3, RRM2, COL4A5, GATM, RGS2, DNAJC6, AKAP12, CHPT1, SLC39A4, TUBA1A, JPT1, ATP1B3, ZFP36L2, TCF4, MAL, EFHD1, CDC25A, SERPINB4, GUCY1A1, SPRR1A, IGFBP5, GTPBP8, SPRR1B,
KYNU, IRF4, PLTP, CDC20, PLSCR4, KIF20A, SLC19A2, KLHL21, SERPINF1, FABP5, TRPS1, OSR2, DUSP4, SPRR3, CD74, SLC2A3, FOXC1, CFD, CXCL5, DUSP22, DNAJC12, STC1, NUP85, CXCL8, BID,
MLH1, KRT5, GSTM3, CILP, ABLIM1, FMO1, SEMA4C, CRYBG1, JAK1, CPVL, RHOBTB1, LZTFL1, SIK1, ZNF331, PEG10, PDE4D, CDKN1B, MAT2A, CXCL6, DEFB1, SOCS2

Down-regulated or lower (243):
ABCC3, ABCC4, ABCG1, ACLY, ACTC1, ADAM10, ADAM9, ADGRE5, ADM, AIM2, ALOX5, AMIGO2, ANOS1, AOPEP, APLP2, ASNS, ATF3, ATF4, ATP10B, BAG3, BCAT1, BCL2A1, BHLHE41, C4BPA, CA2,
CACNA2D2, CANX, CASP2, CAV2, CCL4, CCL5, CCN3, CCNB1IP1, CDA, CDC42EP3, CEACAM5, CEACAM6, CEMIP, CES3, CHAC1, CHI3L1, CHIT1, CHP1, CLEC5A, CLEC7A, COL10A1, COMP, CORO1C, CP, CSRP2,
CTSB, CTSE, CXCL10, CXCL11, CXCL9, CYBB, CYP1A2, CYP2J2, DCTN4, DDIT3, DHDDS, DHRS3, DKK3, DNAJA3, DPYSL3, DRAM1, DSTN, EDF1, EDNRB, EGR2, EIF2S3, EIF4EBP1, EIF5A, EMP1, EPCAM,
EPHA3, EPHB2, ERAP2, ESRP1, F5, FAP, FCGR2C, FEM1C, FGFR1, FILIP1L, FOSL1, FYB1, FZD5, FZD6, GADD45B, GALNT12, GAS7, GBP1, GGT1, GGTLC1, GIMAP4, GLRB, GNE, GOLT1B, GPRC5A,
GRB10, GSTT2, HAPLN1, HDAC9, HERPUD1, HOXA10, HOXB7, HPSE, HSD17B6, IDO1, IFI30, IFI44L, IGSF6, INHBA, IPO7, IRS2, ITGA5, ITGAM, ITGB3, KCNN4, KCNS3, KLF2, LAMB3, LAP3, LARP6,
LEF1, LEFTY1, LGALS4, LILRB4, LMO3, LOX, LPXN, LRRC15, LRRN3, MAP3K7CL, MECOM, MEFV, MET, MGLL, MICAL2, MLPH, MMP1, MNDA, MOXD1, MSLN, MT1E, MYO1B, NFKBIA, NKX2-1, NNMT,
NPC1, NPIPB3, NRP2, NT5E, NUPR1, OAZ1, OPHN1, OSBPL10, OXTR, PARP8, PCK2, PDZD2, PGGHG, PID1, PLCB1, PLCB4, PMAIP1, PNMA2, POSTN, PPP1R13B, PRRX1, PSAP, PSAT1, PSMD2, PYGB,
RAC2, RANBP2, RGS1, RGS13, RGS17, RGS4, RHBDF1, RHOB, RNF128, SAMD4A, SCARB2, SCD5, SCPEP1, SDC1, SERPINA1, SERPINE1, SFTPA2, SFTPB, SFTPC, SFTPD, SIRPA, SLAMF7, SLC2A5, SLC3A1, SLCO1B3,
SMAD3, SMAGP, SNX10, SOD1, SOX11, SPOCK1, SPP1, SRD5A1, SRP9, SSR3, STUB1, STX3, SULF1, SYBU, TALDO1, TCTN2, TEX10, TGM2, TIMM9, TLR2, TLR4, TLR7, TMC5, TMEM123, TMEM63A,
TNFAIP2, TNFRSF12A, TNFSF10, TNNT1, TPP1, TPSAB1, TPSB2, TPST2, TRAPPC3, TREM1, TRIB3, TUFT1, VAMP5, VCAN, ZEB2, ZFPM2, ZNF528, ZNF552

Gene set: Carbacyclin
